Set: LJP006 MCF10A 3H-JW-7-24-1-10
Species: Homo sapiens
Database: Enrichr library LINCS L1000 Chem Pert
Set type: genes differentially expressed after treatment with a drug or compound
Resource: https://clue.io/

Up-regulated or higher (103):
- ADIRF (adipogenesis regulatory factor)
- AKR1B1 (aldo-keto reductase family 1 member B)
- ARMCX1 (armadillo repeat containing X-linked 1)
- ATF4 (activating transcription factor 4)
- BTG1 (BTG anti-proliferation factor 1)
- BTG2 (BTG anti-proliferation factor 2)
- CBLB (Cbl proto-oncogene B)
- CCNG2 (cyclin G2)
- CD24 (CD24 molecule)
- CD59 (CD59 molecule (CD59 blood group))
- CDK14 (cyclin dependent kinase 14)
- CDKN1A (cyclin dependent kinase inhibitor 1A)
- CDKN1C (cyclin dependent kinase inhibitor 1C)
- CEMIP (cell migration inducing hyaluronidase 1)
- CHIC2 (cysteine rich hydrophobic domain 2)
- CLU (clusterin)
- CRYAB (crystallin alpha B)
- CXCL12 (C-X-C motif chemokine ligand 12)
- CXCL2 (C-X-C motif chemokine ligand 2)
- CXCL8 (C-X-C motif chemokine ligand 8)
- DDIT3 (DNA damage inducible transcript 3)
- DNAJB9 (DnaJ heat shock protein family (Hsp40) member B9)
- DNAJC6 (DnaJ heat shock protein family (Hsp40) member C6)
- DOK5 (docking protein 5)
- DUSP5 (dual specificity phosphatase 5)
- DUSP6 (dual specificity phosphatase 6)
- EPAS1 (endothelial PAS domain protein 1)
- FGF13 (fibroblast growth factor 13)
- FOLR1 (folate receptor alpha)
- GABRP (gamma-aminobutyric acid type A receptor subunit pi)
- GADD45A (growth arrest and DNA damage inducible alpha)
- GLS (glutaminase)
- GNG11 (G protein subunit gamma 11)
- GRB7 (growth factor receptor bound protein 7)
- HBP1 (HMG-box transcription factor 1)
- HERPUD1 (homocysteine inducible ER protein with ubiquitin like domain 1)
- HMGCR (3-hydroxy-3-methylglutaryl-CoA reductase)
- HMGCS1 (3-hydroxy-3-methylglutaryl-CoA synthase 1)
- HMOX1 (heme oxygenase 1)
- HS3ST2 (heparan sulfate-glucosamine 3-sulfotransferase 2)
- ICAM1 (intercellular adhesion molecule 1)
- IDS (iduronate 2-sulfatase)
- IER3 (immediate early response 3)
- IER5 (immediate early response 5)
- IGFBP2 (insulin like growth factor binding protein 2)
- IGL (immunoglobulin lambda locus)
- IL6 (interleukin 6)
- INSIG1 (insulin induced gene 1)
- KDM5B (lysine demethylase 5B)
- KDM5D (lysine demethylase 5D)
- KLF2 (KLF transcription factor 2)
- KLHL21 (kelch like family member 21)
- KRT81 (keratin 81)
- LGALS3 (galectin 3)
- LOC100505650
- LPIN1 (lipin 1)
- LSS (lanosterol synthase)
- MAFF (MAF bZIP transcription factor F)
- MAMLD1 (mastermind like domain containing 1)
- MS4A1 (membrane spanning 4-domains A1)
- MT1F (metallothionein 1F)
- MT1M (metallothionein 1M)
- NAMPT (nicotinamide phosphoribosyltransferase)
- NEFL (neurofilament light chain)
- NFKBIA (NFKB inhibitor alpha)
- NIBAN1 (niban apoptosis regulator 1)
- NMRK1 (nicotinamide riboside kinase 1)
- NPC1 (NPC intracellular cholesterol transporter 1)
- NR3C1 (nuclear receptor subfamily 3 group C member 1)
- NT5E (5'-nucleotidase ecto)
- NUPR1 (nuclear protein 1, transcriptional regulator)
- OSBPL10 (oxysterol binding protein like 10)
- PAPSS2 (3'-phosphoadenosine 5'-phosphosulfate synthase 2)
- PEG10 (paternally expressed 10)
- PIK3IP1 (phosphoinositide-3-kinase interacting protein 1)
- PLAU (plasminogen activator, urokinase)
- PLXNB2 (plexin B2)
- PPP1R15A (protein phosphatase 1 regulatory subunit 15A)
- PTGDS (prostaglandin D2 synthase)
- RNF19B (ring finger protein 19B)
- RPS4Y1 (ribosomal protein S4 Y-linked 1)
- RSRP1 (arginine and serine rich protein 1)
- SAMD4A (sterile alpha motif domain containing 4A)
- SAT1 (spermidine/spermine N1-acetyltransferase 1)
- SERPINA1 (serpin family A member 1)
- SKAP2 (src kinase associated phosphoprotein 2)
- SQSTM1 (sequestosome 1)
- STX1A (syntaxin 1A)
- SV2B (synaptic vesicle glycoprotein 2B)
- SYNE2 (spectrin repeat containing nuclear envelope protein 2)
- TFPI (tissue factor pathway inhibitor)
- TFPI2 (tissue factor pathway inhibitor 2)
- TKTL1 (transketolase like 1)
- TM4SF1 (transmembrane 4 L six family member 1)
- TMT1A (thiol methyltransferase 1A)
- TNFAIP2 (TNF alpha induced protein 2)
- TSC22D1 (TSC22 domain family member 1)
- TSC22D3 (TSC22 domain family member 3)
- TXNIP (thioredoxin interacting protein)
- VCAM1 (vascular cell adhesion molecule 1)
- VTCN1 (V-set domain containing T cell activation inhibitor 1)
- YPEL5 (yippee like 5)
- ZFP36 (ZFP36 zinc finger CCCH-type)

Down-regulated or lower (59):
ACSL5, ADRB2, AGR2, BAG2, CA12, CCND1, CD36, CDC25A, CEACAM5, CEACAM6, COL3A1, COL5A1, COLEC12, DACH1, DEGS1, DPYSL3, ECI2, EXOSC7, FASTKD5, FBLN1, FCER1A, FERMT1, FGG, FSTL1, GOLM1,
HBB, HCAR3, HPGD, HSD17B6, HSPA1A, ITGA4, KRT1, LGALS3BP, LMO2, LY6D, MAT2A, MMP12, MYB, MYH10, NOP56, PCDH7, PCP4, RAB25, RANBP6, RARRES2, RCAN1, RPP38, RRS1, SACS, SKP2,
SLC7A11, SPARC, SPINK1, SPON2, TESC, TF, TMC5, TSPAN8, TYRP1
